CPC015 HT29 6H-flavokawain b-10.0
Homo sapiens, Enrichr library LINCS L1000 Chem Pert

Set type: genes differentially expressed after treatment with a drug or compound
Resource: https://clue.io/

Up-regulated or higher (71):
- ABCA1 (ATP binding cassette subfamily A member 1)
- ABCE1 (ATP binding cassette subfamily E member 1)
- ABR (ABR activator of RhoGEF and GTPase)
- ACAA2 (acetyl-CoA acyltransferase 2)
- ALDH18A1 (aldehyde dehydrogenase 18 family member A1)
- AMZ2 (archaelysin family metallopeptidase 2)
- ANKRD12 (ankyrin repeat domain 12)
- ANXA2P1 (annexin A2 pseudogene 1)
- ANXA2P2 (annexin A2 pseudogene 2)
- ARHGDIA (Rho GDP dissociation inhibitor alpha)
- ASCC3 (activating signal cointegrator 1 complex subunit 3)
- B9D2 (B9 domain containing 2)
- BNC2 (basonuclin zinc finger protein 2)
- BSPRY (B-box and SPRY domain containing)
- CASKIN2 (CASK interacting protein 2)
- CCDC30 (coiled-coil domain containing 30)
- CCKAR (cholecystokinin A receptor)
- CD40 (CD40 molecule)
- CD81 (CD81 molecule)
- CHRNA5 (cholinergic receptor nicotinic alpha 5 subunit)
- CLN3 (CLN3 lysosomal/endosomal transmembrane protein, battenin)
- CMKLR1 (chemerin chemokine-like receptor 1)
- COMT (catechol-O-methyltransferase)
- COPS8 (COP9 signalosome subunit 8)
- CRBN (cereblon)
- CYCS (cytochrome c, somatic)
- DCAF11 (DDB1 and CUL4 associated factor 11)
- DDX27 (DEAD-box helicase 27)
- DICER1 (dicer 1, ribonuclease III)
- DKFZP434A062 (uncharacterized LOC26102)
- DKK3 (dickkopf Wnt signaling pathway inhibitor 3)
- EP300 (EP300 lysine acetyltransferase)
- EPS8 (EGFR pathway substrate 8, signaling adaptor)
- ERLIN1 (ER lipid raft associated 1)
- GMFB (glia maturation factor beta)
- GNPAT (glyceronephosphate O-acyltransferase)
- HSP90B1 (heat shock protein 90 beta family member 1)
- HSPH1 (heat shock protein family H (Hsp110) member 1)
- HTR5A (5-hydroxytryptamine receptor 5A)
- IFNGR1 (interferon gamma receptor 1)
- ITGB3BP (integrin subunit beta 3 binding protein)
- ITPR1 (inositol 1,4,5-trisphosphate receptor type 1)
- KCND3 (potassium voltage-gated channel subfamily D member 3)
- KRIT1 (KRIT1 ankyrin repeat containing)
- KRT4 (keratin 4)
- LAMB4 (laminin subunit beta 4)
- LDB1 (LIM domain binding 1)
- LOC100170939
- LOXL2 (lysyl oxidase like 2)
- MBNL2 (muscleblind like splicing regulator 2)
- MELK (maternal embryonic leucine zipper kinase)
- METTL4 (methyltransferase 4, N6-adenosine)
- MPZL1 (myelin protein zero like 1)
- NOC2L (NOC2 like nucleolar associated transcriptional repressor)
- NOX4 (NADPH oxidase 4)
- NPBWR2 (neuropeptides B and W receptor 2)
- NPR1 (natriuretic peptide receptor 1)
- NR2E3 (nuclear receptor subfamily 2 group E member 3)
- NREP (neuronal regeneration related protein)
- PMP22 (peripheral myelin protein 22)
- PMPCA (peptidase, mitochondrial processing subunit alpha)
- POLD4 (DNA polymerase delta 4, accessory subunit)
- PPAN (peter pan homolog)
- PTK2B (protein tyrosine kinase 2 beta)
- RFPL2 (ret finger protein like 2)
- RPAP1 (RNA polymerase II associated protein 1)
- SH3BP5 (SH3 domain binding protein 5)
- SYNGR3 (synaptogyrin 3)
- SYTL2 (synaptotagmin like 2)
- TCF12 (transcription factor 12)
- UCP3 (uncoupling protein 3)

Down-regulated or lower (34):
ACKR4, ADCK2, ADH1B, ALDH6A1, AMDHD2, ARHGAP33, ARMCX6, ASGR2, AURKA, BBIP1, CALD1, CAMK2B, CHKA, CLDN14, COA1, COL19A1, CPSF6, DHRS2, DTNA, EEF1E1, ELN, GATA3, HCK, HNRNPL, HPCAL1,
NOS3, NRP1, PLCB3, PRKAR1A, PWP1, RPL28, SIGLEC7, ZNF232, ZSCAN18
